Vortioxetine_HepG2/C3A
Homo sapiens, Harmonizome dataset Tahoe Therapeutics Tahoe 100M Perturbation Atlas

Vortioxetine perturbation in HepG2/C3A cell line (Tahoe Therapeutics)

Set type: drug perturbation
Association: gene-drug perturbation associations by differential expression of gene following drug perturbation
Measurement: gene expression by RNA-seq

Increased expression (100):
- SERPINA3 (serpin family A member 3)
- C3 (complement C3)
- SERPINE1 (serpin family E member 1)
- SERPINA1 (serpin family A member 1)
- APOB (apolipoprotein B)
- SDC4 (syndecan 4)
- FN1 (fibronectin 1)
- FBF1 (Fas binding factor 1)
- MYH9 (myosin heavy chain 9)
- LRMDA (leucine rich melanocyte differentiation associated)
- CFB (complement factor B)
- NKD1 (NKD inhibitor of Wnt signaling pathway 1)
- PEG3 (paternally expressed 3)
- ERRFI1 (ERBB receptor feedback inhibitor 1)
- IGFBP1 (insulin like growth factor binding protein 1)
- TF (transferrin)
- ICAM1 (intercellular adhesion molecule 1)
- DHRS2 (dehydrogenase/reductase 2)
- TRIM26 (tripartite motif containing 26)
- FNDC3B (fibronectin type III domain containing 3B)
- TIMP1 (TIMP metallopeptidase inhibitor 1)
- ABCA5 (ATP binding cassette subfamily A member 5)
- A2M (alpha-2-macroglobulin)
- GPAM (glycerol-3-phosphate acyltransferase, mitochondrial)
- HIF1A (hypoxia inducible factor 1 subunit alpha)
- FAT1 (FAT atypical cadherin 1)
- MAN1A1 (mannosidase alpha class 1A member 1)
- KRT8 (keratin 8)
- ITGB1 (integrin subunit beta 1)
- CPE (carboxypeptidase E)
- SOD2 (superoxide dismutase 2)
- RPL4 (ribosomal protein L4)
- DNAJB1 (DnaJ heat shock protein family (Hsp40) member B1)
- GPC3 (glypican 3)
- CTNND1 (catenin delta 1)
- CTNNB1 (catenin beta 1)
- HLF (HLF transcription factor, PAR bZIP family member)
- PDLIM5 (PDZ and LIM domain 5)
- SORL1 (sortilin related receptor 1)
- EIF1 (eukaryotic translation initiation factor 1)
- SLC38A2 (solute carrier family 38 member 2)
- DIAPH1 (diaphanous related formin 1)
- ACTN4 (actinin alpha 4)
- TGFBI (transforming growth factor beta induced)
- MAP4K4 (mitogen-activated protein kinase kinase kinase kinase 4)
- ITGAV (integrin subunit alpha V)
- SMAD3 (SMAD family member 3)
- HSP90AA1 (heat shock protein 90 alpha family class A member 1)
- PICALM (phosphatidylinositol binding clathrin assembly protein)
- HNRNPA1 (heterogeneous nuclear ribonucleoprotein A1)
- LAMC1 (laminin subunit gamma 1)
- MARCHF3 (membrane associated ring-CH-type finger 3)
- OS9 (OS9 endoplasmic reticulum lectin)
- DENND4A (DENN domain containing 4A)
- TNIP1 (TNFAIP3 interacting protein 1)
- ITGA2 (integrin subunit alpha 2)
- RALGAPA2 (Ral GTPase activating protein catalytic subunit alpha 2)
- HSP90AB1 (heat shock protein 90 alpha family class B member 1)
- STIP1 (stress induced phosphoprotein 1)
- SRRM1 (serine and arginine repetitive matrix 1)
- BRD2 (bromodomain containing 2)
- RND1 (Rho family GTPase 1)
- MKI67 (marker of proliferation Ki-67)
- PRPF8 (pre-mRNA processing factor 8)
- SIK3 (SIK family kinase 3)
- SVIL (supervillin)
- TPM4 (tropomyosin 4)
- HSPA1B (heat shock protein family A (Hsp70) member 1B)
- ZFAND3 (zinc finger AN1-type containing 3)
- RBM33 (RNA binding motif protein 33)
- FILIP1L (filamin A interacting protein 1 like)
- TNFSF14 (TNF superfamily member 14)
- TNFAIP3 (TNF alpha induced protein 3)
- WSB1 (WD repeat and SOCS box containing 1)
- FOXO1 (forkhead box O1)
- EGR1 (early growth response 1)
- DSPP (dentin sialophosphoprotein)
- ITPR2 (inositol 1,4,5-trisphosphate receptor type 2)
- EXT1 (exostosin glycosyltransferase 1)
- ENAH (ENAH actin regulator)
- SPTAN1 (spectrin alpha, non-erythrocytic 1)
- EIF4B (eukaryotic translation initiation factor 4B)
- ELF2 (E74 like ETS transcription factor 2)
- SLC41A2 (solute carrier family 41 member 2)
- CDK5RAP2 (CDK5 regulatory subunit associated protein 2)
- LUZP1 (leucine zipper protein 1)
- NFIL3 (nuclear factor, interleukin 3 regulated)
- IST1 (IST1 factor associated with ESCRT-III)
- TM4SF1 (transmembrane 4 L six family member 1)
- KRT18 (keratin 18)
- CEMIP2 (cell migration inducing hyaluronidase 2)
- NUP54 (nucleoporin 54)
- MLLT10 (MLLT10 histone lysine methyltransferase DOT1L cofactor)
- NACA (nascent polypeptide associated complex subunit alpha)
- LRRTM4 (leucine rich repeat transmembrane neuronal 4)
- ASGR1 (asialoglycoprotein receptor 1)
- EPAS1 (endothelial PAS domain protein 1)
- CDK19 (cyclin dependent kinase 19)
- HSPA1A (heat shock protein family A (Hsp70) member 1A)
- SRRM2 (serine/arginine repetitive matrix 2)

Decreased expression (100):
- EHBP1 (EH domain binding protein 1)
- IGF2 (insulin like growth factor 2)
- PLCB1 (phospholipase C beta 1)
- AKAP12 (A-kinase anchoring protein 12)
- PLOD2 (procollagen-lysine,2-oxoglutarate 5-dioxygenase 2)
- TMEM123 (transmembrane protein 123)
- SCD (stearoyl-CoA desaturase)
- GMDS (GDP-mannose 4,6-dehydratase)
- HMGA1 (high mobility group AT-hook 1)
- HSPA5 (heat shock protein family A (Hsp70) member 5)
- ZBTB20 (zinc finger and BTB domain containing 20)
- ASPH (aspartate beta-hydroxylase)
- DLC1 (DLC1 Rho GTPase activating protein)
- PLIN2 (perilipin 2)
- RPLP1 (ribosomal protein lateral stalk subunit P1)
- RPL12 (ribosomal protein L12)
- KDM3A (lysine demethylase 3A)
- ATP1B1 (ATPase Na+/K+ transporting subunit beta 1)
- ERO1A (endoplasmic reticulum oxidoreductase 1 alpha)
- TFPI (tissue factor pathway inhibitor)
- ZMYND8 (zinc finger MYND-type containing 8)
- RPS6 (ribosomal protein S6)
- TPT1 (tumor protein, translationally-controlled 1)
- PTPRM (protein tyrosine phosphatase receptor type M)
- NPR2 (natriuretic peptide receptor 2)
- RPL23 (ribosomal protein L23)
- CP (ceruloplasmin)
- SUPT3H (SPT3 homolog, SAGA and STAGA complex component)
- MARCKS (myristoylated alanine rich protein kinase C substrate)
- RASGRF2 (Ras protein specific guanine nucleotide releasing factor 2)
- ARHGAP18 (Rho GTPase activating protein 18)
- TBL1XR1 (TBL1X/Y related 1)
- RPS12 (ribosomal protein S12)
- TBC1D8 (TBC1 domain family member 8)
- RRBP1 (ribosome binding protein 1)
- EML4 (EMAP like 4)
- YME1L1 (YME1 like 1 ATPase)
- P4HA1 (prolyl 4-hydroxylase subunit alpha 1)
- ESYT2 (extended synaptotagmin 2)
- NHSL1 (NHS like 1)
- LMAN1 (lectin, mannose binding 1)
- NR6A1 (nuclear receptor subfamily 6 group A member 1)
- SEC31A (SEC31 homolog A, COPII component)
- NIPBL (NIPBL cohesin loading factor)
- SRGAP1 (SLIT-ROBO Rho GTPase activating protein 1)
- RACK1 (receptor for activated C kinase 1)
- CNKSR3 (CNKSR family member 3)
- FRMD5 (FERM domain containing 5)
- ATXN1 (ataxin 1)
- MAP1B (microtubule associated protein 1B)
- ATP10A (ATPase phospholipid transporting 10A (putative))
- EIF4G3 (eukaryotic translation initiation factor 4 gamma 3)
- RERE (arginine-glutamic acid dipeptide repeats)
- AAK1 (AP2 associated kinase 1)
- DDIT4 (DNA damage inducible transcript 4)
- H1-0 (H1.0 linker histone)
- MT2A (metallothionein 2A)
- SLC38A1 (solute carrier family 38 member 1)
- SEC62 (SEC62 preprotein translocation factor)
- IRF2BP2 (interferon regulatory factor 2 binding protein 2)
- OSBPL10 (oxysterol binding protein like 10)
- SLC25A6 (solute carrier family 25 member 6)
- ARL5A (ARF like GTPase 5A)
- ASCC3 (activating signal cointegrator 1 complex subunit 3)
- RNASET2 (ribonuclease T2)
- CD2AP (CD2 associated protein)
- HERC4 (HECT and RLD domain containing E3 ubiquitin protein ligase 4)
- ARL6IP1 (ARL6 interacting reticulophagy regulator 1)
- RPL26 (ribosomal protein L26)
- CANX (calnexin)
- CFDP1 (chromatin remodeling protein CFDP1)
- ARID4B (AT-rich interaction domain 4B)
- SET (SET nuclear proto-oncogene)
- CRIM1 (cysteine rich transmembrane BMP regulator 1)
- PTCHD4 (patched domain containing 4)
- AHSG (alpha 2-HS glycoprotein)
- ITCH (itchy E3 ubiquitin protein ligase)
- AP3B1 (adaptor related protein complex 3 subunit beta 1)
- SHANK2 (SH3 and multiple ankyrin repeat domains 2)
- STK17A (serine/threonine kinase 17a)
- RPS8 (ribosomal protein S8)
- MAPK6 (mitogen-activated protein kinase 6)
- GNAS (GNAS complex locus)
- KDM4C (lysine demethylase 4C)
- RPLP2 (ribosomal protein lateral stalk subunit P2)
- RPS19 (ribosomal protein S19)
- GCLC (glutamate-cysteine ligase catalytic subunit)
- LOC112694756 (uncharaterized LOC112694756)
- RPS17 (ribosomal protein S17)
- ERC2 (ELKS/RAB6-interacting/CAST family member 2)
- JMJD1C (jumonji domain containing 1C)
- TEAD1 (TEA domain transcription factor 1)
- ANKH (ANKH inorganic pyrophosphate transport regulator)
- HS2ST1 (heparan sulfate 2-O-sulfotransferase 1)
- TFRC (transferrin receptor)
- BNIP3 (BCL2 interacting protein 3)
- RAPGEF5 (Rap guanine nucleotide exchange factor 5)
- CRLS1 (cardiolipin synthase 1)
- LAMA4 (laminin subunit alpha 4)
- DCBLD2 (discoidin, CUB and LCCL domain containing 2)
